Gene list: pou5f1_16518401_mesc_lof_mouse_gpl1261_gds1824
Species: Mus musculus (genes given as human orthologs)
Database: Harmonizome dataset GEO Signatures of Differentially Expressed Genes for Transcription Factor Perturbations
Study: GDS1824
Link: http://www.ncbi.nlm.nih.gov/geo/query/acc.cgi?acc=GDS1824
Set type: transcription factor perturbation
Association: gene-transcription factor associations by differential expression of gene following perturbation of transcription factor
Measurement: gene expression by microarray

Increased expression (377):
IGF2, SBSN, NRK, VGLL3, ZYX, IRX3, TPCN1, H19, PMP22, KRT7, RNF128, LGALS1, MORC4, CDKN1C, DKK1, CALD1, FABP3, PYGL, CARD10, LXN, WWTR1, PRSS8, SERPINE1, CSRP1, KRT18,
SFMBT2, FBXO21, FLNB, BCOR, HIC2, ADGRL2, AKT1, TPM4, RPL13, PEG10, TGM2, TPM1, DUSP9, SERPINH1, ACTA1, TUBB6, CLDN4, MBNL3, TAGLN, GATA2, ANXA5, BTG2, COL4A2, MGAT4B, NDRG1,
PEA15, ACTA2, LDOC1, CREB3, VNN1, CPM, TMBIM1, ELF3, GJB3, WBP1L, PLAC1, GSN, ANKRD44, BACE1, HSPA1B, RHOU, PHLDB2, SLC25A24, TNRC6A, MTPN, PIP4K2C, PLEC, RHOB, ASCL2, SRC,
LRRC75A, PLET1, AMOTL2, EFHD2, CHDH, MBNL2, EPS8L2, HAND1, PARM1, PARVA, DSC2, GADD45B, UBE2H, ASS1, RBMS1, APP, BMP8B, COL5A2, EPPK1, COL4A1, CLDN3, GNB2, SGCE, ABCA3, PCGF5,
SIN3B, ESD, PLIN2, LPP, PSAP, ANXA3, CIDEA, NID1, NCOA6, MEX3B, KRT19, ITGA6, AP1S1, CCN1, HMGA2, LITAF, KANK1, TAGLN2, FYRD1, FHL2, MARVELD2, ETS1, ERBB3, IRF6, TINAGL1,
CD151, ADD1, S100A11, SPTAN1, UBC, TFAP2C, CYB5R3, KLF6, SERPINE2, SH3GLB1, FHL1, NEK6, CLDN7, TEAD4, ANXA4, ZWINT, AP2M1, FNDC3B, IQSEC1, SETD7, PLEKHG2, CTR9, PARD6B, CLIC4, FLT1,
PLEKHH1, ANXA1, ZMIZ1, JUN, TPM2, BAG3, CHPT1, MYO1C, LCP1, DAG1, PRTG, SNX9, ITGAV, FLNC, ANXA2, CNN2, RAC1, SQSTM1, NUAK1, ARPC5, SSBP3, GSS, LSR, PERP, SLC25A20,
TLN1, AFAP1L2, TMCC3, CEBPB, PTGR1, PLPP5, RFLNB, PRICKLE1, HPGD, ERBIN, CDX2, RCOR1, ZBTB10, HSPB8, CRYAB, PDLIM1, ARHGAP21, GPAT3, MAGI3, DNM2, ITGA3, PDCD6IP, EPB41L1, LIMK2, FRS2,
MBD2, RBM46, IFFO2, ITGB5, MYADM, SELENON, PEG3, ANXA7, CTTNBP2NL, FAM199X, FOXJ2, TCF7L1, HLA-A, FGFBP1, PACSIN2, SHTN1, REEP3, FBXL19, KCTD15, CCM2, WDR1, MMD, RHOC, TPM3, SCT,
ACTN1, PXN, THBS1, SLC38A4, MTA3, TAX1BP3, NUDT4, CSF2RA, ATF5, ILK, TNFRSF12A, SAMD4B, RALGDS, DSP, ARHGAP23, ETV3, PRKCD, CYBA, GAB2, CITED2, MSX2, LASP1, EHD1, JADE3, BBX,
SYNGR2, VAMP8, ARHGEF16, SERTAD2, SH3BP5, LAD1, SNX33, DYNLL2, RBM47, CPTP, REEP5, AMFR, CMTM3, SEPTIN8, APRT, ZXDC, MYH10, CA4, ADCY7, TMEM37, WNT7B, AHNAK, SORBS1, CSTB, NRIP1,
RELL1, PHF3, BICD2, BEND4, SFN, CFL2, FOSL2, OLR1, KLHDC3, PVR, DDR1, RALB, ZFAND5, CRLF2, HECTD1, ESX1, PPARG, PIP5K1A, CCNG1, SIDT2, SOWAHB, ESRP2, LZTS2, UGP2, DTX2,
ITM2B, LAMP1, FEM1B, KITLG, CRK, STX2, SOAT1, PRAMEF12, ZXDB, TRIM68, CLN6, HIPK2, BCAR1, ARHGAP29, RRAS, CD99, ZFX, PIAS1, WWC2, JAK1, GJB5, ID3, TEX264, CSNK1G1, PURB,
ARL2BP, DYSF, FARP1, LRRFIP1, DAP, PDGFB, NAV1, ARID3A, LLGL2, TUG1, RAP2C, TMED2, CHKB, STARD10, EGFR, GINM1, CLIC1, CSF1, NCOA2, RAPGEF2, PHC2, RHBDF1, MYL9, DUSP10, GNG12,
PDGFA, TOR1AIP1, HPSE, HSPB1, TMEM33, IER5, CAPG, GPC1, CDKN1A, TANC2, CDC42SE1, PTBP3, CUL7, SRI, CAPN2, ARHGEF5, LARP4B, SRXN1, TBX20, TNIP1, PTPN12, FLVCR2, TGFB1I1, PRAG1, FEZ2,
CSRNP1, FAM90A1

Decreased expression (585):
PIM2, IFITM3, INA, EGR1, MKRN1, NIPSNAP1, PRDM5, MORC1, CENPV, NODAL, CALCA, PCLAF, HELB, PITPNC1, CHCHD10, RCOR2, SLC7A3, UBR7, RPL39L, SAP30, PHC1, LIPH, ZBTB8A, LGR4, MYCN,
SRGN, LPAR4, DAB2, TRH, NAMPT, ENPP3, CDK2AP1, TM7SF3, ZIC5, LIFR, AASS, HSF2BP, ELAVL2, ERAS, ELL2, RBPMS2, NOP10, DNMT3L, STK26, FOXP1, APLP1, MEG3, IFITM1, ESRRB, AKAP19,
LTBP4, TUBA4A, HSD17B14, DPPA3, GPA33, GDF3, SOCS2, NR0B1, TAF1D, AARD, ALDH2, DPY30, TERF1, FGF4, ENOX1, POLD2, METTL5, PLA2G10, CBX1, LAMP3, UTF1, PRPS2, NACC1, KDM4C, MPHOSPH8,
SIGMAR1, PIM3, TMEM50A, GCAT, TDRD12, NEFH, PIR, TET1, STMN2, FKBP4, CSRP2, AKR1B1, RCC2, SPRY4, FAM162A, ZFP42, ADGRL1, APOBEC3B, JAM2, CNPY2, PNP, CDYL2, LRP11, PSMG1, ADAM23,
LIG1, ADK, SYCE2, ADH5, L1TD1, HSD17B12, ATAD5, CCND1, PCOLCE, SNHG8, SNX5, CRIPTO, MREG, DDX21, MTF2, SPRED1, IFITM2, SLC7A7, KLF2, C16orf54, SLC25A5, SOCS3, SKIL, CENPW, GPT2,
OTX2, H2AZ1, RIMKLB, MYBL2, GNPNAT1, SELENOH, PFKP, MSH6, PSRC1, HSD17B11, MCF2, ZIC3, RPAP1, G2E3, MEG8, PLA2G1B, DUT, MCL1, MMRN2, CACYBP, TCEA3, PARP1, DPYS, SUPT16H, RASGRP2,
ATIC, CHEK1, LEFTY1, TCF15, MRPL18, AK7, SINHCAF, EIF1AX, EPS8, UTP14A, CUBN, CENPP, ETAA1, CYB5A, GTSF1L, HHEX, SHMT1, NANOG, GSTA4, PURA, POU5F1, COMMD1, PABPC4, GTPBP4, PALD1,
TDH, FANCL, TCEA1, SOD2, PFKL, DNAJC19, HMGA1, SHMT2, EPHA2, ABHD14A, SLC25A36, RPL27, MYL11, RARG, GLUL, XPOT, SEPHS2, DTYMK, MXI1, PSAT1, SARNP, CEMIP2, JARID2, PLEKHA4, LRRC34,
SUZ12, SETX, UPP1, TLE4, MIX23, ELOVL4, GBX2, FRRS1, LEFTY2, RRP1, MYRF, EEF1D, DCTPP1, LY6E, STRBP, FBLIM1, SOX2, XRCC5, USP28, KLHL7, ANKRD10, EPHX2, SIVA1, MCM2, DNMT3A,
SMS, SULF1, POLR2I, NEXMIF, TFAM, CCNE1, KDM5B, PRPS1, CTBP2, RNASEH2A, TRIM2, DNAJC21, ILF2, ZCCHC3, ENAH, TRIM28, GLI1, GEMIN5, ZNF35, DOCK6, MAP7D2, MCM3, ZNF365, PES1, PSTK,
MANBA, CTH, HOOK1, ZNF280C, MID1IP1, SNRPF, NNT, SPRY2, ACP6, TUBB, NHP2, ANP32E, LDLRAD3, TCL1A, SNHG6, OLA1, RDM1, ZNF729, TWF2, KAT6B, HNRNPL, GPN1, ZSCAN10, CHAC1, KDM3A,
CHEK2, RNF17, EMB, UBE2T, CISD1, HNRNPAB, MRPS24, BNC2, SSBP4, SLC25A33, NUFIP2, HIRIP3, PSME4, SERBP1, ETV1, HCK, ICAM1, ZNF14, NUP62, BANF1, STYXL2, MORC3, PYCARD, OOEP, PDK1,
POLR2H, PIPOX, FAM169A, UQCC6, CMC2, MSANTD3, MMP2, MTFR1, NID2, PCBP2, PPAT, FKBP5, TMEM256, CHCHD7, KAT2B, GLUD1, GID4, IDE, ZNF266, SSBP1, RNF125, ESCO2, GET3, CTNNAL1, SLC27A2,
GAS6, TOMM7, PBDC1, RPE, DMAC1, UNG, TENM4, NOLC1, PYCR1, GNG3, IPO5, HELLS, ISYNA1, COBL, NFYB, GLI2, SNRPD1, SPC24, ZNF442, TFDP2, SRM, EPHA4, DNAJC6, FZD5, RRP1B,
TMEM47, RPAP3, LAPTM4B, HMCES, ALDH18A1, LSM6, NCAPD3, IDI1, AK1, IGDCC4, ZCCHC10, DHFR, PCOLCE2, PGAP6, APOE, TIMM8A, CLNS1A, PYCR2, ARMC6, IGFBP2, ZNF616, ZNF296, KLB, REXO2, HLTF,
POLR3G, SNTB2, ETV4, LSM5, TXLNG, ENC1, PRELID2, ZNF322, IPO4, MED30, ARL4A, LRRC2, BCL11A, MSI2, IER2, NPHS1, FOXH1, SNHG3, RPL13A, RNF138, DEPTOR, JAG1, RAD54L, MCM6, ZNF292,
RRP9, THOP1, KLF10, FKBP11, GFPT2, VEGFC, PHF11, NDUFA7, ZNF799, LONRF1, PITPNM1, LAMP2, CDC50B, BHMT, CAST, WAC, LGALS3, TLE3, PPP2R2C, ACBD3, GLIPR2, IST1, LYN, CRTC3, PAWR,
TBX3, CTSB, CHI3L1, SSH1, FADS2, COTL1, EPB41L5, TSC22D1, SNAI1, CHPF2, RASD1, CD82, EXOC3L4, FRMD6, SLC2A1, PITHD1, ZNF706, MAPKAPK2, HTATIP2, ABCA1, EEIG1, FBXL12, PHYKPL, ATP11A, PRKCZ,
UBXN4, GUCD1, LPGAT1, SH3PXD2A, IRF2BP2, UBE2D2, TICAM1, ELOVL1, PHLDA3, PPP1R18, GLRX5, RAB5C, ATP1B3, IFT43, MIR22HG, MFSD12, GNG10, MKLN1, CALM1, TLE6, VAV2, TIMP3, PLXNA2, CD9, PTPN23,
USP2, HOXA1, LDLRAP1, MOB3A, NABP1, KCTD10, CTNNA1, SMAD6, RNF14, DBI, DMKN, SLC2A3, IGDCC3, SLC44A2, ARPC1B, RBMS2, AP3D1, PBXIP1, SARAF, PEX2, NFKBIA, ABTB2, ATP1A1, DLG5, DSG2,
SLC4A2, PRR13, TSHZ1, HSPG2, NSD3, HMOX1, TBC1D8, CDC42BPB, BEX3, BCL2L1, DYNLT3, GREB1L, RXRA, ATXN10, HMGN5, PHLDA2, HIPK3, SLC30A2, MTF1, SCARB1, USP24, SPINT1, SELENOS, SHISA5, VPS53,
CKB, OGFR, HGSNAT, LRRC41, SEPTIN9, TCN2, MSRB3, TRIOBP, MEF2D, PDLIM7, VAV3, TRIO, IQGAP1, KIAA1549, FLOT2, TMSB4X, FGFR2, FGFR1, POLDIP3, B4GALT5, HIP1, MAP7D1, MPP1, SHROOM3, EFNB1,
TJP1, SYNJ1, ZNF592, CPEB2, ARIH2, ARL4C, TSPAN9, OBSL1, PLAUR, LHFPL2, VASP, GAS2L1, KIAA0930, DENND5A, GABARAPL1, USP46, ITPRIP, MRTFB, FAT1, FAM76A, SLC5A3, KIRREL1, RNF103, ID4, VCL,
IGFBP4, SLC40A1, S100A6, STX4, MBD1, TCIRG1, RBBP7, UBE2Q2, CMIP, APOBR
